Gene list: CDK8 knockdown 96h PC3
Species: Homo sapiens
Database: Enrichr library L1000 Kinase and GPCR Perturbations
Set type: genes differentially expressed after knockdown, knockout, mutation or overexpression of the named gene
Resource: https://clue.io/

Up-regulated or higher (300):
CRHR1 ABHD8 CHAT PCDHGA1 SMIM2 MYO7A FGF22 SLC6A11 BAIAP2 WIZ LMTK2 GCGR GAPDH KRT19P2 SPATA31C2 BOK NCR1 SLC25A30 UPF1 SIGLEC7 ETV3 CROCCP3 IKZF1 SRY SLC49A3
CDKN2A-AS1 LY6G6E CORT GSN-AS1 FAM120A PRAMEF12 PTCRA POU3F3 EXOC7 STX16 PTCH2 SBF1 CRYBG2 CRTC1 SNRNP70 INE1 TCF20 KCNA10 PLSCR2 TONSL PPARA PRX SEZ6L ZNF556 SIGLEC8
GPR35 NEUROG1 DOCK6 AIPL1 TBCD MATN4 KIR2DS2 NOVA2 TAF7L CAPN11 SARDH ZNF44 DAB1 FAM182A RBP3 ABO OPRL1 ECE1 BMP10 NR5A1 NPY4R DLG4 TAS2R3 FAM182B ANKRD53
PCDHA3 CDIP1 NPAP1 NR2E3 NECTIN1 CDH20 SLC12A4 LOC100130741 BLCAP IBA57 GJA8 HR44 KIR2DS3 TRIM23 GRIA4 FFAR2 RPL24 KIF25-AS1 OR7C1 MED31 ADAMTS8 CSNK1E DHX34 IL23A F2RL3
PDIA2 PRDM5 OPN1SW IFT54 GCNT4 PCDHA9 PAX7 PCBP3 TUBB7P ESRRA LOC79015 RNLS SEC14L3 KLK15 MTUS2 LOC79999 SEMA3D FN3K EFNA2 HES2 GRAP SPAG11A MLN MRAS LIM2
ZNF79 POLG DNAJC4 MYO15A MTNR1A KRT3 NCAPH2 MYRF EMX1 KCNH1 GRIK5 DCLK2 NR2F6 HSD3B2 TPT1P8 ATAT1 RPS16 L3MBTL1 KCNQ4 MAG DMRT1 FZR1 USP22 NDOR1 LPCAT4
MAPK11 RIN1 TOP3A RGS12 MINDY2 MRTFA PCNX2 U2AF2 C22orf31 CCT8L2 BEGAIN DTX2 HRH2 SFI1 MAP3K11 B9D1 IGKV4-1 KIF26B VIL1 TBX1 GTF2F1 INF2 APOL5 ZSCAN2 FRMD1
OR7A17 CYTH3 AGAP2 MOK DUSP21 GIPR HS6ST1 ANGPT4 AIRE FLJ20712 GPR157 OSBPL7 CRACDL PLCH2 NR6A1 MAP2K7 ONECUT2 INTS1 GPR45 OCM2 GM2A SP3P RAD52 ACTL7B CACNG5
DOHH MAML3 BMPR2 GPX5 CDKN2D RPS20 MAU2 BRSK2 BAIAP2L2 KIR3DL3 MGAT5 ATP2B3 NTN1 USP2 CDON MGAT3 HNF4A SLC6A7 DAGLA SNTG2 ULBP1 NOP16 VWA7 SLC2A4 POU3F4
RBBP9 RFX1 MASP1 SAA3P KLF17P1 KCNQ3 ARHGAP6 PDX1 KCNJ10 PAPOLB CBLB PMFBP1 NPVF LOC729164 DUX4L8 IGHG1 GBX2 HCG9 JAK3 PRDM9 NKX6-1 CHRNA4 ST3GAL4 CHRNG BRF1
ZNF221 KLHL35 SUGP1 ACTG1 AGRP ABCC8 GPER1 SOCS1 LGALS14 RPS3A RPL3 NBR2 KSR1 HNF1A CRYBA4 DTX3 GRTP1 FSTL4 KIFC1 MEAK7 KCNJ5 AVPR1A ZNF696 BMP8A ZC3H7B
GCK CNGB1 POFUT2 SNAI1 HOXD12 YY1 POU2F2 POU4F3 CACNA1I VN1R1 MED25 IGKV1-5 ITPK1 IGSF9B DNAH17 CACNA1C FAAP24 RAB22A TRPC2 KIR2DL1 GHSR LOC100507630 CCDC40 PRKCG FLT4

Down-regulated or lower (300):
AKIRIN2-AS1, LOC100505960, SMNDC1, SLC6A2, USP49, WAPL, PRR3, FBXO38, PLAA, MTMR8, BCOR, GUCY2C, CYLD, RAD51, AP4E1, BAG5, CCNB1, FLJ21369, NOC4L, IFNA16, DDI2, PDE4DIP, KAT6A, PURG, GPC5,
INSL5, IFNA21, ADAMTS20, PMS2P1, MED8, TSN, MEP1B, PACC1, CHRM2, OR2B2, STAMBPL1, ZKSCAN4, GLRA3, CPAP, PSMB10, FAM66D, ATAD5, CDC25C, RPL17, RPL12, ATAD2B, PCNX4, CBX5, OR7E87P, TMCO1,
ABCD2, UTP25, ADAR, BTBD18, FAM13C, SFMBT1, BTC, PYGO1, LRTM1, CHD7, HARS1, CACNA1S, MYOC, COX10, TEX41, RAB9BP1, ARHGAP11A, BUB1, GABRG3, HMGB1, QPCTL, SPO11, MINAR1, ZSCAN26, TFIP11,
RPS5, EIF1, LCOR, ZC2HC1C, MRPS2, SYCE1L, LHCGR, SRR, PAPOLG, VENTXP1, RUNX2, CMA1, CDK5RAP2, HYDIN, ZNF674, HOXA2, CNGB3, IGH, FCF1, SLC38A4, CLMN, KCNV2, NSMAF, LOC729799, LOC100131298,
ATP5MC3, ARMC8, KIF20B, MAGEA8, INVS, MUL1, OR2J3, NOSIP, DIAPH2-AS1, RRH, MICU1, NPHP1, DDX28, CATR1, KRTAP9-9, SUZ12, KIF11, OR2J2, ZBTB33, ZNF157, MTMR7, FBXO22, TRPC5, NR5A2, KERA,
PBOV1, MBNL1, MCM3AP, MCM9, CLCA3P, DNAH3, CBLL1, MCF2L2, KRTAP4-7, VPS50, HS3ST3B1, SLC66A3, MEFV, ATP6V0A2, RARS2, OR7E24, HNRNPA3P1, ATXN8OS, RBM19, TMEM208, CT62, DENND4B, ZNF234, RPS14, UMOD,
NOL11, FUT4, RPL9, SUPT7L, CENPI, ZNF407, PDE3B, GABRR1, ARMH3, GJA9, QSER1, EIF2B4, ATXN3L, ZKSCAN8, TRAPPC12, ABCB11, RNF2, ITPR2, TEX12, PPEF2, NIN, ZNF80, ST3GAL6, MORC1, ROR1,
FAM224A, ZNF695, MAN1A2, RPL34, KIF24, TLK1, GLB1L, ZSCAN5A, ZNF484, GTF3C2, TRPV5, AZGP1P1, P2RX7, LINC01565, RAD54B, GUCY2F, CNOT1, H4C13, BPESC1, BTRC, URB2, CCDC70, FBXO11, TET3, IL17A,
PCDHGA11, WDR33, CD40LG, RPL13A, LINC00328, PLK4, ASPM, KRTAP1-3, SLC25A31, TIA1, PPM1G, LOC100128640, CCDC144A, CYP3A43, OR12D2, ZNF408, NOL10, SLC7A8, SLC67A2, RBM48, RPL18, DMC1, LOC100506935, DIAPH3, NLRP3,
GRIP2, SVEP1, IL2, HJURP, FBXO4, DCAF1, ABCF1, GPR137, PPP1R3A, TPT1, LOC1720, HRC, IFNA5, PPP4R3B, HEATR1, MRPS18C, AAAS, NMBR, PUF60, RBM34, H4C6, HSPA9, FAM135A, SF3A3, CD84,
CFAP68, RPL8, FOXD2, PRKCA, SENP5, ZNF492, SLC61A1, DYRK1A, ADGRV1, ABHD3, SLC35B1, NUSAP1, MTOR, ZFR2, ELK4, GAN, SPIN2A, RFC2, LOC145678, MGC4859, TPH1, PRR14L, LOC100127886, NACA, TTTY2,
CUL3, TIMELESS, TAS2R8, RPL10, MT2A, ABCF2, H3C7, ENOPH1, YBX2, NRF1, WNT2B, TEX11, UTP18, LOC100507164, PTTG2, ABCD4, BET1, GARNL3, OR10C1, EDRF1, LINC00837, TIGD6, CDY1, FAM186A, PGGT1B
